Organism: Homo sapiens
Source: Enrichr library Proteomics Drug Atlas 2023
Set type: proteins whose abundance changes after treatment with a compound
Resource: https://www.nature.com/articles/s41587-022-01539-0

Up-regulated or higher (143):
- ADGRL1 (adhesion G protein-coupled receptor L1)
- ADIRF (adipogenesis regulatory factor)
- AK2 (adenylate kinase 2)
- ANGPTL4 (angiopoietin like 4)
- ARHGEF6 (Rac/Cdc42 guanine nucleotide exchange factor 6)
- ATP5PF (ATP synthase peripheral stalk subunit F6)
- AUNIP (aurora kinase A and ninein interacting protein)
- BAG3 (BAG cochaperone 3)
- BAG4 (BAG cochaperone 4)
- BANF1 (barrier to autointegration nuclear assembly factor 1)
- BORA (BORA aurora kinase A activator)
- BUD23 (BUD23 rRNA methyltransferase and ribosome maturation factor)
- CALHM2 (calcium homeostasis modulator family member 2)
- CALU (calumenin)
- CCDC57 (coiled-coil domain containing 57)
- CD63 (CD63 molecule)
- CDC25B (cell division cycle 25B)
- CDC42EP3 (CDC42 effector protein 3)
- CEP85 (centrosomal protein 85)
- CFAP36 (cilia and flagella associated protein 36)
- CHCHD4 (coiled-coil-helix-coiled-coil-helix domain containing 4)
- CKS1B (CDC28 protein kinase regulatory subunit 1B)
- CKS2 (CDC28 protein kinase regulatory subunit 2)
- CLDN7 (claudin 7)
- CLK4 (CDC like kinase 4)
- COX5B (cytochrome c oxidase subunit 5B)
- CPOX (coproporphyrinogen oxidase)
- CSTB (cystatin B)
- CTSC (cathepsin C)
- DALRD3 (DALR anticodon binding domain containing 3)
- DBI (diazepam binding inhibitor, acyl-CoA binding protein)
- DDT (D-dopachrome tautomerase)
- DOLPP1 (dolichyldiphosphatase 1)
- EEF1A1 (eukaryotic translation elongation factor 1 alpha 1)
- EIF2B4 (eukaryotic translation initiation factor 2B subunit delta)
- EIF3I (eukaryotic translation initiation factor 3 subunit I)
- ERBB4 (erb-b2 receptor tyrosine kinase 4)
- ERH (ERH mRNA splicing and mitosis factor)
- F13A1 (coagulation factor XIII A chain)
- F2 (coagulation factor II, thrombin)
- FABP5 (fatty acid binding protein 5)
- FKBP1A (FKBP prolyl isomerase 1A)
- FRA10AC1 (FRA10A associated CGG repeat 1)
- FUBP1 (far upstream element binding protein 1)
- GEMIN8 (gem nuclear organelle associated protein 8)
- GTPBP8 (GTP binding protein 8)
- GTSF1 (gametocyte specific factor 1)
- HOXA9 (homeobox A9)
- HSPE1 (heat shock protein family E (Hsp10) member 1)
- HYPK (huntingtin interacting protein K)
- IFITM3 (interferon induced transmembrane protein 3)
- IKBKG (inhibitor of nuclear factor kappa B kinase regulatory subunit gamma)
- JPT1 (Jupiter microtubule associated homolog 1)
- KDM3A (lysine demethylase 3A)
- KDM5B (lysine demethylase 5B)
- KITLG (KIT ligand)
- LGALS1 (galectin 1)
- LZIC (leucine zipper and CTNNBIP1 domain containing)
- MANEAL (mannosidase endo-alpha like)
- MARCKS (myristoylated alanine rich protein kinase C substrate)
- MARCKSL1 (MARCKS like 1)
- MCRIP1 (MAPK regulated corepressor interacting protein 1)
- MED8 (mediator complex subunit 8)
- MEX3C (mex-3 RNA binding family member C)
- MFF (mitochondrial fission factor)
- MON1B (MON1 vesicular trafficking associated B)
- MPI (mannose phosphate isomerase)
- MRPL49 (mitochondrial ribosomal protein L49)
- MXRA7 (matrix remodeling associated 7)
- MYADM (myeloid associated differentiation marker)
- NAA80 (N-alpha-acetyltransferase 80, NatH catalytic subunit)
- NARF (nuclear prelamin A recognition factor)
- NDRG1 (N-myc downstream regulated 1)
- NDUFAF3 (NADH:ubiquinone oxidoreductase complex assembly factor 3)
- NELFCD (negative elongation factor complex member C/D)
- NPM3 (nucleophosmin/nucleoplasmin 3)
- NUCB1 (nucleobindin 1)
- NUCB2 (nucleobindin 2)
- NUP43 (nucleoporin 43)
- NUP62 (nucleoporin 62)
- OSTF1 (osteoclast stimulating factor 1)
- P4HA1 (prolyl 4-hydroxylase subunit alpha 1)
- PAFAH1B2 (platelet activating factor acetylhydrolase 1b catalytic subunit 2)
- PARP9 (poly(ADP-ribose) polymerase family member 9)
- PDCD4 (programmed cell death 4)
- PFDN4 (prefoldin subunit 4)
- PFKFB1 (6-phosphofructo-2-kinase/fructose-2,6-biphosphatase 1)
- PFKFB4 (6-phosphofructo-2-kinase/fructose-2,6-biphosphatase 4)
- PLAU (plasminogen activator, urokinase)
- PLOD2 (procollagen-lysine,2-oxoglutarate 5-dioxygenase 2)
- POGZ (pogo transposable element derived with ZNF domain)
- POMP (proteasome maturation protein)
- PPIL3 (peptidylprolyl isomerase like 3)
- PPP1R2 (protein phosphatase 1 regulatory inhibitor subunit 2)
- PPP1R2B (PPP1R2 family member B)
- PRG4 (proteoglycan 4)
- PSMA4 (proteasome 20S subunit alpha 4)
- PTMA (prothymosin alpha)
- PYGO2 (pygopus family PHD finger 2)
- RAMAC (RNA guanine-7 methyltransferase activating subunit)
- RCHY1 (ring finger and CHY zinc finger domain containing 1)
- RCN1 (reticulocalbin 1)
- RDH10 (retinol dehydrogenase 10)
- RNASET2 (ribonuclease T2)
- RNF13 (ring finger protein 13)
- RPS12 (ribosomal protein S12)
- RPS27A (ribosomal protein S27a)
- RTRAF (RNA transcription, translation and transport factor)
- S100A4 (S100 calcium binding protein A4)
- SDHA (succinate dehydrogenase complex flavoprotein subunit A)
- SH3BGRL (SH3 domain binding glutamate rich protein like)
- SKA3 (spindle and kinetochore associated complex subunit 3)
- SMPDL3B (sphingomyelin phosphodiesterase acid like 3B)
- SNRPC (small nuclear ribonucleoprotein polypeptide C)
- SPTBN4 (spectrin beta, non-erythrocytic 4)
- SQSTM1 (sequestosome 1)
- SRGAP1 (SLIT-ROBO Rho GTPase activating protein 1)
- STMN1 (stathmin 1)
- SUPT4H1 (SPT4 homolog, DSIF elongation factor subunit)
- TACSTD2 (tumor associated calcium signal transducer 2)
- TANK (TRAF family member associated NFKB activator)
- TAX1BP3 (Tax1 binding protein 3)
- TLE2 (TLE family member 2, transcriptional corepressor)
- TMEM179B (transmembrane protein 179B)
- TMEM263 (transmembrane protein 263)
- TMOD3 (tropomodulin 3)
- TMSB10 (thymosin beta 10)
- TPM2 (tropomyosin 2)
- TPM3 (tropomyosin 3)
- TPM4 (tropomyosin 4)
- TTC1 (tetratricopeptide repeat domain 1)
- TULP3 (TUB like protein 3)
- TXN2 (thioredoxin 2)
- UBAP1 (ubiquitin associated protein 1)
- UBXN1 (UBX domain protein 1)
- UQCRB (ubiquinol-cytochrome c reductase binding protein)
- WTAP (WT1 associated protein)
- YBEY (ybeY metalloendoribonuclease)
- ZC3HAV1 (zinc finger CCCH-type containing, antiviral 1)
- ZMIZ2 (zinc finger MIZ-type containing 2)
- ZNF428 (zinc finger protein 428)
- ZNF503 (zinc finger protein 503)
- ZYX (zyxin)

Down-regulated or lower (147):
DAAM1, MCMBP, USB1, PDLIM5, SHFL, MALSU1, DEPDC1B, KCTD17, SLC35F6, DNAH5, ZMYM6, FLYWCH1, MIS18BP1, TBC1D12, ZNF410, NFIL3, COPS3, RNF149, PDGFC, SCML2, NOA1, PRELID3B, HELB, CUL3, LTA4H,
VTI1A, MYLK, PWP1, SNAPC3, HBA1, TTPAL, B4GALT7, DOT1L, MAP2, ARHGEF28, TNFRSF21, GATAD2B, METAP1, OGFRL1, TOE1, ZFYVE21, STK17B, MAD2L2, TMEM200A, HSPA8, NFE2L3, KIFC3, CADPS2, KIAA0930, UBE3B,
KTI12, COBL, PITHD1, ITGB1BP1, BPTF, KIF16B, HSF2, PHF1, HUWE1, B4GALT3, FSIP2, ANXA2, TAF11, SLC19A1, EXOSC10, EHF, MYH7B, HYAL2, CEP44, ANAPC11, KMT2B, SLC35B3, ZSCAN31, MIIP, RPP14,
PSMG4, KPNB1, HNRNPL, TEN1, CCND3, SPIDR, MINDY4, OGG1, FBXO31, CKAP2L, RNF170, EIF2S2, ERO1B, TOMM22, SIN3A, PFN2, RPL18A, RBM18, SMTN, CCHCR1, NAV3, TAF1D, SNRNP35, ARFIP1, MTR,
NCKAP1, BMP1, WDR5B, PPT1, ACP6, RGN, GALNT10, CHST3, DNAJB11, CCNT2, FAM13A, ARHGAP4, UBE2S, EMC10, COX7A2, XPO1, TMEM184A, CDC40, ZNF436, MPC2, SH3BGRL2, SGCE, RBM7, CCAR2, PPP3CA,
MDM2, RPL37, PHGDH, ZIC5, HAUS1, ATAD3A, ODC1, ERBIN, F3, TTC7A, NFE2L1, TRAM1, METTL14, ALDOC, CASZ1, TMPO, BAHCC1, NAP1L1, LAP3, LTN1, SIVA1, OGFOD2

Gene set: VPC23019
